# BRD-K89329876_-666_A375_24.0_h_40.0_um

Organism: Homo sapiens
Source: Harmonizome dataset LINCS L1000 CMAP Signatures of Differentially Expressed Genes for Small Molecules
Set type: small molecule perturbation
Association: gene-small molecule associations by differential expression of gene following small molecule perturbation
Measurement: gene expression by L1000 assay

Increased expression (50):
- 1060P11.3
- ADM (adrenomedullin)
- AMOTL2 (angiomotin like 2)
- ATF3 (activating transcription factor 3)
- BAX (BCL2 associated X, apoptosis regulator)
- CA2 (carbonic anhydrase 2)
- CAMSAP2 (calmodulin regulated spectrin associated protein family member 2)
- CDKN1A (cyclin dependent kinase inhibitor 1A)
- DDB2 (damage specific DNA binding protein 2)
- DNAJA3 (DnaJ heat shock protein family (Hsp40) member A3)
- EXT1 (exostosin glycosyltransferase 1)
- FZD6 (frizzled class receptor 6)
- GADD45A (growth arrest and DNA damage inducible alpha)
- GJA1 (gap junction protein alpha 1)
- H1-2 (H1.2 linker histone, cluster member)
- H2BC12 (H2B clustered histone 12)
- H2BC5 (H2B clustered histone 5)
- H2BC8 (H2B clustered histone 8)
- HACD1 (3-hydroxyacyl-CoA dehydratase 1)
- HBEGF (heparin binding EGF like growth factor)
- IER5 (immediate early response 5)
- IGL (immunoglobulin lambda locus)
- JCHAIN (joining chain of multimeric IgA and IgM)
- KANK1 (KN motif and ankyrin repeat domains 1)
- LIMCH1 (LIM and calponin homology domains 1)
- LOC100505650
- MEIS2 (Meis homeobox 2)
- NVL (nuclear VCP like)
- P3H2 (prolyl 3-hydroxylase 2)
- PBX3 (PBX homeobox 3)
- PDE8B (phosphodiesterase 8B)
- PEG10 (paternally expressed 10)
- PIK3CA (phosphatidylinositol-4,5-bisphosphate 3-kinase catalytic subunit alpha)
- PLA2G4A (phospholipase A2 group IVA)
- PXDN (peroxidasin)
- RFNG (RFNG O-fucosylpeptide 3-beta-N-acetylglucosaminyltransferase)
- RGCC (regulator of cell cycle)
- SESN1 (sestrin 1)
- SLC2A5 (solute carrier family 2 member 5)
- SLC38A1 (solute carrier family 38 member 1)
- SLC38A2 (solute carrier family 38 member 2)
- SPOCK1 (SPARC (osteonectin), cwcv and kazal like domains proteoglycan 1)
- STC2 (stanniocalcin 2)
- SULF1 (sulfatase 1)
- TFAP2C (transcription factor AP-2 gamma)
- TNFSF4 (TNF superfamily member 4)
- TRIM22 (tripartite motif containing 22)
- ZMAT3 (zinc finger matrin-type 3)
- ZNF331 (zinc finger protein 331)
- ZNF91 (zinc finger protein 91)

Decreased expression (24):
ALDH1A1, CALM1, CDC25B, CDKN1C, CLU, CST3, CTSC, CXCL5, CXCL6, F13A1, GLUL, GMDS, NPY1R, PCSK5, PLTP, PRSS3, RNASE4, SACS, SELENOP, TCIM, TCN1, TFPI, TSPAN8, TUBB2A
